# ESR1 KO MOUSE GSE9371 CREEDSID GENE 2430 DOWN

Organism: Mus musculus (genes given as human orthologs)
Source: ChEA3 benchmark signatures
Content: genes that go down after a single transcription factor is knocked out, knocked down or overexpressed (GEO study)

Genes (195):
CRISPLD1, PPM1E, PPP1CB, DSP, CORIN, GVINP1, S100A9, KLHL9, MYL3, HSP90B1, ACVR2A, PFKFB4, DHRS7C, SP3, DAPK2, MARCKSL1, IL2RG, KCNB1, PHLDA1, NET1, MYBPC3, CD8B, IGF1, MAP3K8, ADAMTSL2,
TVP23B, HEPHL1, KDR, NREP, C1GALT1, RBM28, SERPINH1, ROBO4, ODC1, TYROBP, IDI1, DNAJC14, P4HA1, CTSS, TNFRSF12A, P4HA2, TNFAIP6, CCN1, KLHL41, MEX3C, ITGB8, SAP30, PPIL4, DSE, P2RY10,
CISH, CCNB2, SMPDL3A, COL4A3, GRSF1, KIF7, HSD17B4, SLC31A1, OXSR1, SLC46A1, GPC3, RDX, LY75, UPK3B, CAAP1, LY96, ADAMTS9, CD52, HIGD1C, PBK, DNAJB9, CAT, MTRF1L, AS3MT, DNAJA1,
SNRNP40, GEM, SLC39A8, KCNAB1, CDH11, PFN1, PIGO, DCAF13, HIGD1B, H2AZ1, SGK1, ZDHHC23, GPM6A, CILP, KLHL2, MMP15, AGMAT, GXYLT2, STMN1, NPAS4, SLC4A10, SERTAD4, COL3A1, OBSCN, NAA25,
RND3, RRM2, UNC45B, EPYC, LUM, ASPN, FKBP3, TUBA1A, ELN, RRAGA, DPP9, CLTA, DHDH, HIVEP1, ARHGEF3, CXCL14, FAT4, SFRP2, SORCS2, CYP51A1, DPT, PPP1R14C, ZCCHC10, GREM2, TIMP1,
RASGRP3, TOB1, CCNE2, MATN2, PIGP, KAZALD1, CCL19, KCNA1, DZANK1, HSPH1, TMEM123, RBBP9, DMXL1, CD3G, ELOVL5, PERP, FBXO5, MAGEH1, ASB5, SPHKAP, IGFBP3, MYB, KBTBD7, TNFRSF11B, RASL11B,
SH2D1A, LRATD1, YBX2, PGM3, CPXM1, ENPP1, TAF11, USP18, EGLN3, CFH, BTNL9, BEX1, LSM5, LSM14B, ADPRHL1, MYEF2, MKI67, NNT, NPAS2, CCN2, CCDC25, KRT7, ARF5, MYL2, PDGFC,
HELZ2, LTC4S, GTF2E2, MAX, DUSP6, RPL31, TDP2, PIK3R1, PFDN4, MRC1, HSPA8, LRRN4, TUBB2B, CNTN6, FBP1, EFNB1, SLC33A1, ESR1, CPZ, COL1A1
